Compound: lisuride
Species: Homo sapiens
Database: DSigDB
Evidence: expression signature from Connectivity Map microarrays

Up in MCF7 cells (2):
CYP1B1, CYP1A1
